Organism: Homo sapiens
Source: Enrichr library LINCS L1000 Chem Pert
Set type: genes differentially expressed after treatment with a drug or compound
Resource: https://clue.io/

Up-regulated or higher (73):
RIMS2, RTN3, CENPN, SQLE, PTK2B, ZNHIT3, SPINK2, PLXNA1, ZNHIT2, POLR3F, EIF4B, ADH5, SPPL2B, APEH, SLC30A10, SLC22A1, ASRGL1, ERC2, AFF1, ZNHIT6, NQO2, CYP2E1, CDH3, COL4A3, NRIP3,
SRPK3, SOD2, HMBS, MOG, RFPL2, PCLAF, ARHGAP26, GYS1, ZNF787, PLXNB1, ZNF79, EXOSC4, PLS1, PLS3, SRGN, WASHC3, POP5, ATP6V0A1, ADCY9, AKAP13, PLXDC1, RPA2, ITGA2, PLSCR4, SIKE1,
DNTTIP2, SLC29A1, C5, PLP1, PLSCR2, SSTR3, CDK10, RNASEH2A, NR0B2, GDI2, DBH, IPO9, DAPK1, TAX1BP1, MNAT1, FRS3, ZNF783, CNTN1, AAK1, SERPINB3, SLC38A6, RFX1, SRC

Down-regulated or lower (16):
PPIL2, APOOL, IL17RC, APOE, DYRK2, RAB11FIP2, PRKCI, HLA-DMA, TLCD3A, DOCK5, INPP5D, CDKL5, CALU, DPT, GNAS, B4GALT4

Set: CPC019 A375 6H-BRD-K04695623-10.0
